# MGS1475 Murine skel muscle collagen induced arthritis 10mpkg prednisolone treated v WT E-MTAB-1765

Organism: Mus musculus
Source: Enrichr library SysMyo Muscle Gene Sets
Set type: genes differentially expressed in disease samples or models against controls
Resource: http://sys-myo.rhcloud.com/

Up-regulated or higher (140):
2310030G06Rik, 2810408I11Rik, 6230400D17Rik, A130010J15Rik, A430046D13Rik, Abca1, Abcb1b, Abcc1, Acadsb, Akr1a1, Aldh1a1, Ankrd12, Arhgap20, Armcx4, Art5, B230354K17Rik, Bcap31, Bex1, Bmpr1a, Bnip3l, Cbfb, Ccnyl1, Cdk7, Cdkal1, Cetn3,
Coq10b, Csrnp2, Ctsl, Derl1, Dleu2, Dusp14, Eif1, Hlf, Ephx1, Fbxw7, Fgf20, Fubp1, Gdnf, Gimap6, Gm9794, Gnmt, Gpd2, Gsk3b, H2az2, Hamp2, Hmgn5, Icam2, Ier2, Klk1b26, Lamp2,
Lats2, Lcn2, Lims1, Lmbr1, Lrba, Lrg1, Lrp4, Mcfd2, Mllt3, Mtdh, Mtf2, Nabp1, Nedd4, Nek7, Nipa1, Oard1, Orm1, Orm3, Osbpl3, Parp9, Pcbd2, Pdcd4, Peak1, Per2, Pfkfb3,
Phip, Pik3ip1, Plekha8, Plet1os, Pnmt, Pnrc2, Ppat, Pxmp2, Rarb, Rfx5, Rhpn2, Rnf150, Rnmt, RP23-370A2.7, Rpia, Rpl14, Rpl26, Rpl5, Rpl8, Rps14, Rps5, Sdf4, Serp1, Serpinb6a, Sh3rf2,
Six4, Slc2a3, Slc30a1, Slc5a6, Slc6a6, Slc8a3, Slco5a1, Spata6l, Srebf1, Srsf7, Ssr3, Stard3, Stard7, Stt3b, Swap70, Syf2, Tcap, Tceal1, Tceal8, Tgds, Tmem100, Tmem38b, Tnfrsf19, Tnrc6a, Tpx2,
Trappc4, Trim39, Tspan13, Tspan4, Tubb5, Uba2, Vtn, Xpo1, Zcchc24, Zfp516, Zfp715, Zfp719, Zfp958, Zkscan8, Zmym1

Study: E-MTAB-1765
